Organism: Homo sapiens
Source: Harmonizome dataset CMAP Signatures of Differentially Expressed Genes for Small Molecules
Set type: small molecule perturbation
Association: gene-small molecule associations by differential expression of gene following small molecule perturbation
Measurement: gene expression by microarray

Increased expression (100):
- ABCA7 (ATP binding cassette subfamily A member 7)
- ACTL8 (actin like 8)
- ADGRE1 (adhesion G protein-coupled receptor E1)
- ADPRM (ADP-ribose/CDP-alcohol diphosphatase, manganese dependent)
- AEBP1 (AE binding protein 1)
- AHNAK (AHNAK nucleoprotein)
- AIF1 (allograft inflammatory factor 1)
- AJAP1 (adherens junctions associated protein 1)
- ALOX5AP (arachidonate 5-lipoxygenase activating protein)
- APBA2 (amyloid beta precursor protein binding family A member 2)
- ASAP3 (ArfGAP with SH3 domain, ankyrin repeat and PH domain 3)
- ATP9B (ATPase phospholipid transporting 9B)
- BAZ1B (bromodomain adjacent to zinc finger domain 1B)
- BLNK (B cell linker)
- BRF1 (BRF1 general transcription factor IIIB subunit)
- C3AR1 (complement C3a receptor 1)
- CBL (Cbl proto-oncogene)
- CDO1 (cysteine dioxygenase type 1)
- CEP104 (centrosomal protein 104)
- CFAP410 (cilia and flagella associated protein 410)
- CFAP45 (cilia and flagella associated protein 45)
- CMKLR2 (chemerin chemokine-like receptor 2)
- CRISP2 (cysteine rich secretory protein 2)
- CTNS (cystinosin, lysosomal cystine transporter)
- CXXC4 (CXXC finger protein 4)
- CYP24A1 (cytochrome P450 family 24 subfamily A member 1)
- DEFA4 (defensin alpha 4)
- DGCR8 (DGCR8 microprocessor complex subunit)
- DLK2 (delta like non-canonical Notch ligand 2)
- DNASE1L2 (deoxyribonuclease 1 like 2)
- FAM30A (family with sequence similarity 30 member A)
- FBLN1 (fibulin 1)
- FGF12 (fibroblast growth factor 12)
- FHIT (fragile histidine triad diadenosine triphosphatase)
- FLOT1 (flotillin 1)
- GLDC (glycine decarboxylase)
- H1-4 (H1.4 linker histone, cluster member)
- H6PD (hexose-6-phosphate dehydrogenase/glucose 1-dehydrogenase)
- HAL (histidine ammonia-lyase)
- HRH2 (histamine receptor H2)
- KCNJ5 (potassium inwardly rectifying channel subfamily J member 5)
- KHDRBS1 (KH RNA binding domain containing, signal transduction associated 1)
- LINC00472 (long independently transcribed non-coding RNA 472)
- MAFF (MAF bZIP transcription factor F)
- MAPK10 (mitogen-activated protein kinase 10)
- MAPK7 (mitogen-activated protein kinase 7)
- MC2R (melanocortin 2 receptor)
- MINK1 (misshapen like kinase 1)
- MOBP (myelin associated oligodendrocyte basic protein)
- MRTFA (myocardin related transcription factor A)
- MYBPC3 (myosin binding protein C3)
- NAA80 (N-alpha-acetyltransferase 80, NatH catalytic subunit)
- NF2 (NF2, moesin-ezrin-radixin like (MERLIN) tumor suppressor)
- NPY2R (neuropeptide Y receptor Y2)
- NTRK2 (neurotrophic receptor tyrosine kinase 2)
- NTRK3 (neurotrophic receptor tyrosine kinase 3)
- NXPE3 (neurexophilin and PC-esterase domain family member 3)
- PIK3IP1 (phosphoinositide-3-kinase interacting protein 1)
- PLEKHF1 (pleckstrin homology and FYVE domain containing 1)
- PPP2R1B (protein phosphatase 2 scaffold subunit Abeta)
- PRKAA2 (protein kinase AMP-activated catalytic subunit alpha 2)
- PRPF18 (pre-mRNA processing factor 18)
- PSD3 (pleckstrin and Sec7 domain containing 3)
- PTCRA (pre T cell antigen receptor alpha)
- PTPN22 (protein tyrosine phosphatase non-receptor type 22)
- PVR (PVR cell adhesion molecule)
- RAB40A (RAB40A, member RAS oncogene family)
- RASAL2 (RAS protein activator like 2)
- RBFA (ribosome binding factor A)
- REM1 (RRAD and GEM like GTPase 1)
- RERE (arginine-glutamic acid dipeptide repeats)
- RND1 (Rho family GTPase 1)
- RSPH14 (radial spoke head 14 homolog)
- RUNX1T1 (RUNX1 partner transcriptional co-repressor 1)
- SAFB (scaffold attachment factor B)
- SDHD (succinate dehydrogenase complex subunit D)
- SFI1 (SFI1 centrin binding protein)
- SLC35D1 (solute carrier family 35 member D1)
- SLC9A5 (solute carrier family 9 member A5)
- SMARCD1 (SWI/SNF related BAF chromatin remodeling complex subunit D1)
- SMC4 (structural maintenance of chromosomes 4)
- SMG6 (SMG6 nonsense mediated mRNA decay factor)
- SPART (spartin)
- SPRR1B (small proline rich protein 1B)
- STAC (SH3 and cysteine rich domain)
- SUGP1 (SURP and G-patch domain containing 1)
- TAOK1 (TAO kinase 1)
- TBC1D2 (TBC1 domain family member 2)
- TCF12 (transcription factor 12)
- TDRD12 (tudor domain containing 12)
- TENT5C (terminal nucleotidyltransferase 5C)
- TEX15 (testis expressed 15, meiosis and synapsis associated)
- TREM2 (triggering receptor expressed on myeloid cells 2)
- TRIM29 (tripartite motif containing 29)
- WDR62 (WD repeat domain 62)
- WIPI2 (WD repeat domain, phosphoinositide interacting 2)
- ZNF646 (zinc finger protein 646)
- ZNF695 (zinc finger protein 695)
- ZNF76 (zinc finger protein 76)
- ZSWIM1 (zinc finger SWIM-type containing 1)

Decreased expression (98):
ACAD10, ACADS, ACBD4, ADGRE5, ALG12, ANKRD36, ARC, ARHGEF1, ARMC6, BAGE, C1orf105, CAPRIN2, CBX8, CDK18, CDON, CIRSR, CLCN2, CLSPN, CLSTN2, CYP17A1, DCUN1D2, DDX54, EMID1, EMSY, ENTREP1,
EXO5, FADS2, FAM204A, FANCE, FER, FOXI1, GADD45G, GALNT12, GTF2A1, H2AC15, H4C1, HDAC11, HMOX1, HYI, IFT54, IGFBP3, IL17RA, ITGA3, KCTD15, KCTD7, KIAA0319L, LARP6, LHPP, LNPEP, LONRF3,
MAST3, MMP2, MYOZ1, N4BP3, NDRG4, NEUROD4, NHERF2, NLRX1, NXPH4, OLFML2A, PDK1, PLAU, PLD3, PLEKHO2, PODNL1, POLL, PREX2, PTPRU, RAB3IL1, RAB40C, RHBDD3, RNF19A, RNPEPL1, ROBO3, SEC14L5,
SMARCAL1, SPACA9, SSR3, STXBP2, SYNC, TIMM50, TMCC2, TMEM8B, TMLHE, TRIM21, TRMT2B, TRPV1, TRPV6, TSPAN2, USB1, WDR91, WFDC2, XRCC2, ZFHX3, ZNF250, ZNF446, ZNF747, ZNF816

Set: dexamethasone-2242
